Gene list: CD84
Species: Homo sapiens
Database: Enrichr library LINCS L1000 CRISPR KO Consensus Sigs
Set type: genes differentially expressed after knockdown, knockout, mutation or overexpression of the named gene
Resource: https://maayanlab.cloud/sigcom-lincs/#/Download

Up-regulated or higher (246):
RPS5, CD2, ESD, GLDC, ERAP2, ACSL5, SCYL2, PEX2, DPYD, SMAGP, PTPRN2, CCNA2, LMNB1, GCA, SLC25A15, MX2, BBOX1, HIKESHI, MRPL17, IFIT3, DCXR, KCNJ15, CDH2, TDP1, PIGC,
ANGPT1, WWTR1, RPRD1A, LAMP5, ADGRL2, BIRC5, HEY1, ITM2A, ATP6V1D, PSMA3, ELOC, NUDT21, RCN2, GSTM3, DKK4, VSNL1, SELENOF, RPA3, XPO7, PRR5L, SLC27A2, AMACR, COMMD10, TAF9B, SERPINF1,
S100B, FAR2, SCML1, LAGE3, SPINK2, TXNDC9, ENO1, HSDL2, CASP1, IFI44L, DET1, GATC, F2R, HERC5, CEMIP, RGS4, DMAC2L, HADH, MRPL39, EMP2, IFIT1, HMGB3, SIRT5, EIF1AY, DCUN1D4,
TGFBR3, RPS4Y1, GINS1, MRS2, POSTN, ACSS3, OAS2, DMD, CEBPA, DHFR, TNFSF4, PCSK1N, ASF1A, TYRP1, IL10RB, HS2ST1, SLC47A1, DPYSL3, ERLIN2, CD300A, GAS1, VPS35, ADI1, HPRT1, GPC3,
BCAT1, EXOC5, TSPYL4, HS3ST1, UBE2NL, SFTPA2, ASH2L, GGH, EGR3, TIMM22, SCRG1, SATB2, IFI44, AK4, CHN2, PAK1, SDHD, NAAA, KCNE4, ASCL1, LAPTM4B, DLK1, F2RL1, CD320, DLAT,
CXADR, TOX, HOPX, AFP, TREM1, B3GNT2, RCAN1, FABP1, LYRM4, CLNS1A, TCTA, KDM5D, B4GAT1, IFT52, SUMO3, RGS1, SCG2, PSMD10, SPINK5, MDFIC, LOXL1, NREP, SPARC, ICAM3, B4GALT6,
C1QBP, PSMA6, SSX2IP, CFI, MOXD1, ACTA2, ACADM, GCH1, SLC15A2, TRMT2B, TEX30, PPT1, PCLAF, RSAD2, PNO1, SKP1, STAT3, PCP4, ALG8, PLPBP, CHL1, RPP40, MED7, SH3GLB1, COPS4,
IMPA2, SLC35A5, SIPA1L1, TCF21, CCKBR, LCP2, AP3M2, VCAM1, CEACAM5, UNG, CRYZ, PLS3, TPM4, VBP1, CDC7, ATP5F1C, ARPC5, PGK1, CCNE2, CDC42, TMEM126B, SELL, RGS17, PCYOX1L, CDCA4,
COL2A1, FZD6, TIMM8B, TCEAL1, GLO1, SCAMP1, IFITM1, FABP7, CD69, CPVL, LSM5, PSMA1, CD200, GEMIN2, PRDX6, ACAA2, KLHDC8A, CGRRF1, SET, LAMP3, HNMT, TFDP1, LRRC17, SRR, BPHL,
ADO, ADH5, MAGT1, SSBP2, UQCRC2, STK38L, GSTA4, PIGP, CXCL14, GPX7, RBM3, DIRAS3, DOK5, POLE2, GATA6, SFTPC, PTX3, EGR2, ID4, RPL36, AGT

Down-regulated or lower (247):
UBA1, IGF2BP3, UPF3A, ASS1, FIS1, VEGFA, INPPL1, GNG11, ZNHIT1, IRS2, WDR7, NKG7, CYBA, ARID1A, ARNT2, EIF5A, PLK1, OFD1, LCN2, NCOA3, PDZK1IP1, SIRPA, PILRB, TGFB1, ACADVL,
GOLGA4, MINK1, DUSP5, PALLD, CD40, NUMA1, HSPB1, BLNK, TCIRG1, AKAP9, SNRNP70, MAPKAPK2, RYBP, CUX1, GPRC5A, MITF, ALDH3A1, TNFAIP2, LYST, MICAL1, GOLGB1, TGM2, SOD2, RBM47, TCF4,
DNAJB2, AZGP1, DOCK9, APOD, MPRIP, CXCL1, EFHD2, TPSAB1, TIMP1, BMP2, FKBP11, SHC1, PLXNB2, RHOD, SORBS2, CXCL5, ADIRF, GATAD1, EIF3A, CFB, LTBP4, GAS6, JAK1, SEMA3C, EEF1A2,
LAMB3, CDK5RAP3, COL6A2, ACTN4, CD79A, ZMYND8, BIRC3, PYCARD, JCHAIN, KRT14, STX4, TGFBI, ITGB4, TSC22D1, CEBPB, MMP7, DST, FXYD5, TSPO, HMOX1, MCM7, RABEP2, PLEKHA5, DSE, PLAAT3,
PMEPA1, ASAP2, PPFIA1, ARPC1B, TNS3, PFKFB3, L1CAM, DGKD, ZHX2, TBC1D9, LTBR, LTF, KYNU, FBN2, TBC1D8, PPP1R3C, TPD52L1, TM4SF4, PXN, PIEZO1, EPHA2, IGFBP4, PLXND1, TPSB2, GAREM1,
ANGPTL4, C3, PEG10, MYO1E, MET, SGK1, CXCL13, CCL19, ITGA3, CFD, TPCN1, IL6, RND3, SLC30A1, NAV2, HGS, GPX3, DNAJC2, YBX3, TXNRD1, SPRED2, ZSWIM8, CAV1, ACSL1, MAP7D1,
TRRAP, HHEX, POU2AF1, GNB2, KCNN3, GALNT14, SND1, JAG1, HSPB8, STAT6, MBP, HLA-DQA1, CHAC1, AKAP12, AMIGO2, TOB1, ASNS, IGF2R, LIMCH1, SLC2A6, ENPP2, VAMP1, G6PD, LRP10, COL7A1,
SLTM, CHN1, ABCC3, AXL, PDIA4, ABLIM3, LBH, BIK, TXLNA, ALDH1A1, IL11, PFKM, SLC7A5, AKR1B10, JUNB, HSPA1A, SMURF1, MT1M, PERP, KRT7, GCNT3, SIK1, PSCA, DAAM2, MYC,
TNFRSF21, FTH1, CD19, GC, KRT17, SPG7, NPC1, ZC3H12A, MGLL, OLFM4, ABL1, SLC38A1, DRAP1, FN1, CAV2, RNF167, PAX5, PXDC1, MYOF, CDKN1A, AHNAK, HSPG2, KIAA0930, FABP4, SLPI,
PLK2, VWF, GRIA2, TUBA4A, RTN1, BHLHE41, TNIP1, RGS5, TFPI2, TGFA, HMGCS2, C1R, CLCA2, SMG7, CDC34, DDX3X, PPFIBP2, CYP1B1, SERPINB5, ZBED2, GPRC5B, PON3
